Gene list: 14d AM
Species: Rattus norvegicus
Database: Enrichr library TG GATES 2020
Set type: genes differentially expressed in rat or human cells and tissues after a compound
Resource: https://toxico.nibiohn.go.jp/english/

Genes (692):
Aadac, Abca8, Abcb1a, Abcc3, Abcc6, Abcc8, Abcc9, Abcg1, Abcg2, Abcg5, Abhd1, Abhd15, Abhd2, Abhd5, Abhd6, Ablim1, Ablim3, Acacb, Acad11, Acat2, Acbd6, Ackr3, Aco1, Aco2, Acot1,
Acot2, Acot3, Acot4, Acot7, Acot9, Acsl4, Acsm2, Acss2, Adam15, Adamts1, Adamts9, Adamtsl4, Adgrf5, Adgrv1, Adh1c, Adh7, Adora2b, Afm, Afp, Agmat, Agpat3, Ahsp, Aig1, Akr1c1, Akr1c12,
Akr1c14, Akr1c3, Akr7a3, Alas1, Alas2, Alcam, Aldh1a1, Aldh1a7, Aldh1l1, Aldh1l2, Aldh5a1, ALDR5, Alox15, AMD2, Ankh, Ankrd28, Ano7, Anxa2, Anxa7, Apex1, Apoa4, Aqp8, Por, Arhgap11a, Arhgef19,
Arhgef28, Arl6ip1, Asns, Asrgl1, Atf5, Atp11a, Atp1b1, Atp8b1, Atxn1l, Aurka, Aurkb, B2m, Bbox1, BCL2A1A, Bdh1, Bdh2, Bmf, Bnip3, C2cd2, C2h4orf46, C8h11orf65, Ca3, Caprin1, Cblb, Ccdc125,
Ccdc6, Ccdc80, Ccnb1, Ccnb2, Ccng2, Cd163, Cd320, Cd99l2, Cdc25b, Cdc50b, Cdh17, Cdh2, Cdkl5, Cdkn1a, Cdkn3, Cds1, Cebpg, Cela1, Cenpk, Cfd, Cfhr4, Chchd10, Chd1l, Chmp4c, Ciao2b,
Cidea, Cimap1b, Cklf, Cks2, Clcn5, Clcn6, Clec14a, Clmb, Cln8, Colq, Clybl, Cmtm6, Cmtm8, Cmya5, Cndp1, Col14a1, Col1a1, Col1a2, Col3a1, Col4a1, Col5a1, Col6a3, Comtd1, Cops9, Coq10a,
Coro1a, Cpa3, Cpq, Cpsf6, Cpt1a, Cpt2, Crat, Creb3l1, Creld2, Crem, Crip1, Crls1, Crybg2, Crym, Csad, Csrp1, Csrp2, Ctdspl, Ctr9, Ctsc, Ctsd, Ctse, Ctsl, Cul2, Cux2,
Cxcl13, Cyb5b, Cyp17a1, Cyp1a1, Cyp27a1, Cyp2a1, Cyp2c13, Cyp2f4, Cyp2j3, Cyp2j4, Cyp2t1, Cyp2u1, Cyp3a23-3a1, Cyp3a9, Cyp4a1, Cyp4a3, Cyp4f6, Cyp51, Cyp8b1, Daam1, Dab1, Dact2, Dbi, Dcakd, Ddc,
Ddhd1, Decr1, Degs1, Dennd2a, Dhdds, Dimt1, Dio1, Dipk1a, Dmac2l, Dnmbp, Dpp7, Dsg2, Dusp1, Dynlt3, Ebna1bp2, Ech1, Echdc1, Eci1, Ect2, Ednra, Efna1, Efna5, Egr1, Ehbp1, Lbp, Ehhadh,
Eif4ebp3, Elapor1, Elovl5, Elovl6, Emp1, Enc1, Enpp2, Enpp5, Epha2, Epha3, Erg28, Ergic1, Erp29, Erp44, Esm1, Extl1, F5, Fabp4, Fabp5, Fabp7, Fads1, Fads2, Fam13a, Fam151b, Fam89a,
Fasn, Fbln5, Fbn1, Fbxo46, Fdps, Fer1l5, Fga, Fgf1, Fhit, Fn3k, Fndc4, Fsaf1, Gadd45b, Gbp7, Gcdh, Gde1, Gfra1, Ghrl, Gls2, Glyatl2, GM13377, Gmcl1, Gnat3, Got1, Gpam,
Gpd1l, Gpnmb, Gramd2b, Grem2, Gsta3, Gucy1b2, Gulo, H6pd, Hadha, Hadhb, Hao1, Hao2, Hbb-b1, Hdac2, Hdc, Heatr4, Hgd, Hhex, Hlcs, Hmgcr, Hmmr, Hprt1, Hsd11b1, Hsd11b2, Hsd17b7,
Hsdl2, Hspa4, Hyal3, Ier2, Ifgga2l1, IGF1SL2, Igfals, Igfbp2, Igll2, Il17ra, Il33, Il6st, Impa2, Inhba, Inhbc, Inhbe, Inmt, Insig1, Insig2, Ipo5, Irak3, Irgq, Irs3, Itga6, Jam3,
Kcnj15, Kiaa0040, Kif20a, Kif20b, Kif21a, Klf10, Klf11, Klf15, Krt10, Lactb2, Cdk1, Ldhd, Ldlrap1, Lgals1, Lgals3, Lgsn, Lima1, Limk2, Lipa, Lmo7, LOC100909491, LOC100910424, LOC100912469, LOC102546432, LOC102546784,
LOC102550246, LOC102550606, LOC102550824, LOC102553917, LOC134484068, LOC501038, LOC684841, Lox, Loxl2, Lpcat3, Lrp11, Lrp3, Lrpprc, Lrrfip1, Lsp1, Lss, Ltbp4, Lysmd2, Lyst, Lyz2, Magt1, Maob, Map7d1, Mapkapk2, Marveld1,
Mcm10, Mcpt1, Mcrip2, Me1, Mecr, Mest, Mgat4b, Mgst3, Mindy2, Mki67, Mlycd, Mmp2, Mpst, Mrps18b, Msra, Mterf2, Mthfd1, Mtmr12, Mtss1, Mup4l1, MUP8, Mx1, Mybl1, Myo5b, Nabp1,
Nap1l1, Napsa, Nat8, Nbn, Ncald, Nceh1, Ncoa4, Nectin3, Neu2, Nfe2, Nfe2l1, Nop53, Nox4, Npas2, Nr1d1, Nr1i3, Nrbp2, Nrep, Nt5e, Nuf2, Nupr1, Nusap1, Oaf, Obp3, Ocln,
Olr59, Orai1, Orc3, Osbpl3, Otud1, Pabpc1l2a, Pafah1b3, Pak1, Pank1, Paqr9, Parp9, Parvb, Pck1, Pclaf, Pcsk9, Pctp, Pdcl3, Pde4b, Pdgfrb, Pdha1, Pdk4, Pdp2, Pex11a, Pex19, Pgrmc2,
Pgs1, Phlda3, Phtf1, Pik3c2g, Pik3c3, Pim3, Pklr, Pkp2, Pla2g12a, Plaat1, Plaat3, Plcxd2, Pld1, Pld3, Plekhb1, Plin3, Plvap, Pmepa1, Pmm1, Pnpla3, Pnpla8, Poc1b, Poglut3, Polg, Polg2,
Polr1f, Popdc2, Poteml2, Ppan, Ppcs, Ppp1r26, Ppp2r1b, Ppp2r2d, Ppp2r5e, Ppp3ca, Pprc1, Prcp, Prf1, Prlr, Prmt2ip, Prpsap1, Prr5, Psmb9, Pter, Ptprf, Ptprn, Pus3, Pxmp4, Pygl, R3hdm2,
Rab27a, Rab30, Rangrf, Rapgef4, Raph1, Rasd1, Rb1, Rbfa, Rbp7, Rcan1, Rdh5, Rgs16, Rhof, Rhpn2, Ripply1, Rnf144a, Rogdi, Rph3al, Rrm1, Rrp7a, Rsad2, RT1-Ba, RT1-CE5, Rt1-ec2, RT1-S3,
Rtn4rl1, Rwdd3, Rxrg, S1pr2, Sall1, Sat2, Sc5d, Scly, Sdf2l1, Sdr42e1, Sds, Secisbp2l, Sectm1b, Selenop, Serf1, Serpina6, Serpina7, Serpinh1, Sesn1, Sesn2, Sestd1, Sez6, Sh3bgrl, Sh3glb1, Siae,
Sik2, Simc1, Slc10a2, Slc12a2, Slc13a4, Slc16a10, Slc16a13, Slc17a3, Slc17a4, Slc22a25, Slc22a30, Slc22a5, Slc22a8, Slc25a15, Slc25a20, Slc25a21, Slc25a23, Slc25a51l1, Slc26a1, Slc27a2, Slc27a5, Slc28a2, Slc29a1, Slc2a5, Slc3a1,
Ca1, Slc40a1, Slc44a1, Slc46a1, Slc4a4, Slc6a6, Slc9a9, Slco1a4, Slco2a1, Slco3a1, Slfn3, Slpi, Sltm, Smad7, Smim22, Smim24, Smoc1, Snrnp25, Snx14, Socs2, Xdh, Sorl1, Sox4, Sox7, Spag9, Sparc,
Spc24, Spin2b, Spmip11, Spon2, Spsb4, Sqle, Srpk2, Srpx, St6gal1, St6galnac4, Stac3, Stap2, Steap3, Stk24, Strbp, Suclg1, Sult2a2, Dst, Sult2a6, Sun2, Syf2, Sync, Tbkbp1, Tbx3, Tc2n, Tcea3,
Tcf19, Tfap4, Tfcp2l1, Tgm1, Thoc5, Thumpd1, Timm10b, Tlcd1, Tle3, Tm7sf2, Tmcc3, Tmem11, Tmem123, Tmem14c, Tmem163, Tmem33, Tmem64, Tnfsf13, Tns2, Top2a, Tpst2, Trim24, Trim5, Trmt61a, Trub1,
Tsc22d1, Tspyl4, Tstd3, Tsx, Ttc13, Tubb6, Txnip, Tysnd1, Uap1l1, Uba7, Ubash3a, Ube2g2, Ugcg, Ugp2, Ugt2a1, Ugt2b1, Ugt2b34, Ugt2b34l1, Urad, Vegfb, Vnn1, Vps13c, Vwa8, Wdr43, Wdr75,
Wfdc2, Wfdc21, Wwc2, Xiap, Yars1, Yars2, Zbtb21, Zdhhc23, Zfp275, Zfp36l2, Zfp593, Zkscan1, Zpr1, Zscan5b
